Set: Mardepodect
Species: Homo sapiens
Database: Enrichr library Proteomics Drug Atlas 2023
Set type: proteins whose abundance changes after treatment with a compound
Resource: https://www.nature.com/articles/s41587-022-01539-0

Up-regulated or higher (149):
ABHD2, ACAT2, ACSS2, AGPAT4, AKAP12, ALAS1, ALDOC, APEX2, APOB, APOE, AREG, ARRDC1, ASB1, AZGP1, BCAR3, CCNYL1, CD55, CEBPB, CHPF, COL5A1, CREB3L2, CYP24A1, CYP51A1, DENND4A, DHCR24,
DHCR7, DNAJB9, DTX2, DUSP4, EGR1, ELOVL6, ERG28, EWSR1, EXD2, EXTL2, FADS1, FBRSL1, FDFT1, FDPS, FERMT1, FGFBP1, FGFR4, FKBP1A, FKBP4, FOSL1, GAS6, GDF15, GPRASP2, GPRC5A, GPX4,
HMGCR, HMGCS1, HSD17B7, HTT, IDI1, INPP5J, INTS11, ITM2C, JUND, KCNK1, KCNN4, KLF4, KLK6, KLK7, KRIT1, LAMTOR3, LDLR, LMBRD1, LPIN1, LSM10, LSS, MARCHF7, MAT2A, MCL1, MIDN,
MLPH, MMAB, MRPS18C, MSMO1, MVD, MVK, MYNN, NAT9, NBR1, NCKAP5L, NCOA4, NDFIP1, NDFIP2, NEIL3, NEU1, NPC1, NR4A1, NRP1, NSDHL, NT5E, OSMR, PAH, PAQR7, PDE5A, PEX1,
PHLDA2, PIP, PITPNC1, PLAUR, PLEKHH2, PLIN2, PLPP2, PLPP3, POLR1D, PRELID1, PRELID3B, QSER1, RAET1G, RIC1, RNF130, RNF145, RPL3, S100A16, SARAF, SCD, SCNN1A, SEMA3B, SEMA3F, SERPINC1, SERPINE1,
SLC20A1, SLC25A33, SOX13, SPRY4, SQLE, SREBF2, STON2, SUPT3H, TFAP2E, TINAGL1, TNFRSF6B, TNS4, TRIB3, TTC8, TTLL4, UBE2B, UPP1, USP19, WASF3, YIF1B, ZBTB3, ZC3H12C, ZFP36L1, ZYG11B

Down-regulated or lower (147):
- NR1D1 (nuclear receptor subfamily 1 group D member 1)
- CARHSP1 (calcium regulated heat stable protein 1)
- OGDHL (oxoglutarate dehydrogenase L)
- CHCHD4 (coiled-coil-helix-coiled-coil-helix domain containing 4)
- METTL17 (methyltransferase like 17)
- SRP14 (signal recognition particle 14)
- SF3B4 (splicing factor 3b subunit 4)
- TNS2 (tensin 2)
- PLXND1 (plexin D1)
- BMP4 (bone morphogenetic protein 4)
- FZD1 (frizzled class receptor 1)
- DEPDC1 (DEP domain containing 1)
- UBE2NL (ubiquitin conjugating enzyme E2 N like (gene/pseudogene))
- CDC42 (cell division cycle 42)
- STMN2 (stathmin 2)
- CMC4 (C-X9-C motif containing 4)
- NDRG2 (NDRG family member 2)
- KHK (ketohexokinase)
- GAS2L1 (growth arrest specific 2 like 1)
- RNF8 (ring finger protein 8)
- PAXX (PAXX non-homologous end joining factor)
- SGSH (N-sulfoglucosamine sulfohydrolase)
- TEP1 (telomerase associated protein 1)
- USP27X (ubiquitin specific peptidase 27 X-linked)
- DNM1L (dynamin 1L)
- PPL (periplakin)
- S100A5 (S100 calcium binding protein A5)
- ZNF827 (zinc finger protein 827)
- SLC44A2 (solute carrier family 44 member 2 (CTL2 blood group))
- ANTXR1 (ANTXR cell adhesion molecule 1)
- PPP1R2 (protein phosphatase 1 regulatory inhibitor subunit 2)
- TNNC2 (troponin C2, fast skeletal type)
- MINPP1 (multiple inositol-polyphosphate phosphatase 1)
- PDE4B (phosphodiesterase 4B)
- NDOR1 (NADPH dependent diflavin oxidoreductase 1)
- B4GALT7 (beta-1,4-galactosyltransferase 7)
- LGALS1 (galectin 1)
- TUBAL3 (tubulin alpha like 3)
- TPM1 (tropomyosin 1)
- JDP2 (Jun dimerization protein 2)
- CLU (clusterin)
- BCL2L12 (BCL2 like 12)
- PSME1 (proteasome activator subunit 1)
- ALYREF (Aly/REF export factor)
- ABCD4 (ATP binding cassette subfamily D member 4)
- PIGO (phosphatidylinositol glycan anchor biosynthesis class O)
- NUDT6 (nudix hydrolase 6)
- MATR3 (matrin 3)
- SNTB1 (syntrophin beta 1)
- FGA (fibrinogen alpha chain)
- TSR2 (TSR2 ribosome maturation factor)
- HPSE (heparanase)
- AGAP3 (ArfGAP with GTPase domain, ankyrin repeat and PH domain 3)
- PAIP2 (poly(A) binding protein interacting protein 2)
- ITFG2 (integrin alpha FG-GAP repeat containing 2)
- FKTN (fukutin)
- CRTC2 (CREB regulated transcription coactivator 2)
- TMOD2 (tropomodulin 2)
- RAB24 (RAB24, member RAS oncogene family)
- CKS2 (CDC28 protein kinase regulatory subunit 2)
- HMCES (5-hydroxymethylcytosine binding, ES cell specific)
- MAN2B2 (mannosidase alpha class 2B member 2)
- UNC93B1 (unc-93B1 regulator of TLR signaling)
- SKP1 (S-phase kinase associated protein 1)
- SLC6A6 (solute carrier family 6 member 6)
- GPATCH11 (G-patch domain containing 11)
- ZNF282 (zinc finger protein 282)
- ZDHHC2 (zDHHC palmitoyltransferase 2)
- MGAT4B (alpha-1,3-mannosyl-glycoprotein 4-beta-N-acetylglucosaminyltransferase B)
- SH3BGRL2 (SH3 domain binding glutamate rich protein like 2)
- MRC2 (mannose receptor C-type 2)
- CLCN2 (chloride voltage-gated channel 2)
- CFAP36 (cilia and flagella associated protein 36)
- SORT1 (sortilin 1)
- RAB13 (RAB13, member RAS oncogene family)
- TOB1 (transducer of ERBB2, 1)
- HNRNPU (heterogeneous nuclear ribonucleoprotein U)
- PRDX1 (peroxiredoxin 1)
- RHBDD1 (rhomboid domain containing 1)
- DOLPP1 (dolichyldiphosphatase 1)
- MROH1 (maestro heat like repeat family member 1)
- PRR14 (proline rich 14)
- ATP5PF (ATP synthase peripheral stalk subunit F6)
- ZNF700 (zinc finger protein 700)
- HYPK (huntingtin interacting protein K)
- SNED1 (sushi, nidogen and EGF like domains 1)
- PLXNA3 (plexin A3)
- SNX21 (sorting nexin family member 21)
- TBC1D9 (TBC1 domain family member 9)
- PARP12 (poly(ADP-ribose) polymerase family member 12)
- NARF (nuclear prelamin A recognition factor)
- DTD2 (D-aminoacyl-tRNA deacylase 2)
- TSPAN4 (tetraspanin 4)
- SIGIRR (single Ig and TIR domain containing)
- YAP1 (Yes1 associated transcriptional regulator)
- SCARA3 (scavenger receptor class A member 3)
- ABCD1 (ATP binding cassette subfamily D member 1)
- BNIP2 (BCL2 interacting protein 2)
- FKBP7 (FKBP prolyl isomerase 7)
- GALNT5 (polypeptide N-acetylgalactosaminyltransferase 5)
- ATP1A4 (ATPase Na+/K+ transporting subunit alpha 4)
- ACAD10 (acyl-CoA dehydrogenase family member 10)
- BHLHA15 (basic helix-loop-helix family member a15)
- CCS (copper chaperone for superoxide dismutase)
- RAB28 (RAB28, member RAS oncogene family)
- GCA (grancalcin)
- GSTM5 (glutathione S-transferase mu 5)
- CCDC88A (coiled-coil and HOOK domain protein 88A)
- BCAM (basal cell adhesion molecule (Lutheran blood group))
- NRM (nurim)
- CALHM2 (calcium homeostasis modulator family member 2)
- TMEM38B (transmembrane protein 38B)
- NFYB (nuclear transcription factor Y subunit beta)
- ZNF264 (zinc finger protein 264)
- TRIM29 (tripartite motif containing 29)
- PGK2 (phosphoglycerate kinase 2)
- MAN1A1 (mannosidase alpha class 1A member 1)
- RPLP1 (ribosomal protein lateral stalk subunit P1)
- SF3B5 (splicing factor 3b subunit 5)
- ODC1 (ornithine decarboxylase 1)
- LMNA (lamin A/C)
- PTMS (parathymosin)
- ATF1 (activating transcription factor 1)
- GPRC5B (G protein-coupled receptor class C group 5 member B)
- INPP5E (inositol polyphosphate-5-phosphatase E)
- SPRED2 (sprouty related EVH1 domain containing 2)
- ICOSLG (inducible T cell costimulator ligand)
- ENSA (endosulfine alpha)
- ALG3 (ALG3 alpha-1,3- mannosyltransferase)
- JPT1 (Jupiter microtubule associated homolog 1)
- SPNS1 (SPNS lysolipid transporter 1, lysophospholipid)
- POTEE (POTE ankyrin domain family member E)
- TPM3 (tropomyosin 3)
- RAB3D (RAB3D, member RAS oncogene family)
- ABCB4 (ATP binding cassette subfamily B member 4)
- PER1 (period circadian regulator 1)
- HEBP1 (heme binding protein 1)
- RAB3IL1 (RAB3A interacting protein like 1)
- STMN1 (stathmin 1)
- CYBRD1 (cytochrome b reductase 1)
- RPL11 (ribosomal protein L11)
- ZNF692 (zinc finger protein 692)
- CNTNAP3 (contactin associated protein family member 3)
- FN1 (fibronectin 1)
- CRIM1 (cysteine rich transmembrane BMP regulator 1)
- RND3 (Rho family GTPase 3)
- KMT2B (lysine methyltransferase 2B)
